# CRCGN010_HEPG2_24H:B09

Organism: Homo sapiens
Source: Harmonizome dataset Carcinogenome Chemical Perturbation Carcinogenicity Signatures
Set type: small molecule perturbation
Association: gene-small molecule perturbation associations by differential expression of gene following small molecule perturbation
Measurement: gene expression by L1000 assay

chlorpropamide 9.95 um perturbation at 24 h in HEPG2 (Carcinogenome)

Increased expression (35):
ABCC5, JADE2, KLHL21, TATDN2, HERC6, STIMATE, CXCR4, MAP7, PRR15L, GSTZ1, PFKL, GATA3, TIAM1, ICAM1, PEX11A, CCNF, RXYLT1, RRS1, CYCS, MAPKAPK2, CEBPZ, DYNLT3, LPAR2, HLA-DMA, GADD45A,
CHN1, GPATCH2, MCUR1, MAST2, SSBP2, GCH1, DNAJC11, TEX10, SLAMF1, MMP3

Decreased expression (41):
- CNDP2 (carnosine dipeptidase 2)
- CDC25B (cell division cycle 25B)
- GNAS (GNAS complex locus)
- LDHD (lactate dehydrogenase D)
- PCNA (proliferating cell nuclear antigen)
- THAP11 (THAP domain containing 11)
- ST6GALNAC2 (ST6 N-acetylgalactosaminide alpha-2,6-sialyltransferase 2)
- TNFRSF21 (TNF receptor superfamily member 21)
- HERPUD1 (homocysteine inducible ER protein with ubiquitin like domain 1)
- GTPBP8 (GTP binding protein 8)
- UGDH (UDP-glucose 6-dehydrogenase)
- TRIB3 (tribbles pseudokinase 3)
- SLC35F2 (solute carrier family 35 member F2)
- OXA1L (OXA1L mitochondrial inner membrane insertase)
- CCNB2 (cyclin B2)
- WASHC4 (WASH complex subunit 4)
- PPP2R5E (protein phosphatase 2 regulatory subunit B'epsilon)
- LAP3 (leucine aminopeptidase 3)
- CCNH (cyclin H)
- MTFR1 (mitochondrial fission regulator 1)
- EIF4EBP1 (eukaryotic translation initiation factor 4E binding protein 1)
- EIF5 (eukaryotic translation initiation factor 5)
- SIK2 (salt inducible kinase 2)
- PABPC3 (poly(A) binding protein cytoplasmic 3)
- CTNND1 (catenin delta 1)
- ITGB1BP1 (integrin subunit beta 1 binding protein 1)
- NARS1 (asparaginyl-tRNA synthetase 1)
- PRPF4 (pre-mRNA splicing tri-snRNP complex factor PRPF4)
- CUEDC2 (CUE domain containing 2)
- METTL9 (methyltransferase 9, His-X-His N1(pi)-histidine)
- VPS4B (vacuolar protein sorting 4 homolog B)
- RLIM (ring finger protein, LIM domain interacting)
- POLL (DNA polymerase lambda)
- GLB1L (galactosidase beta 1 like)
- FBXL12 (F-box and leucine rich repeat protein 12)
- GID8 (GID complex subunit 8 homolog)
- RBM34 (RNA binding motif protein 34)
- SEC61B (SEC61 translocon subunit beta)
- SRP14 (signal recognition particle 14)
- RPL36AL (ribosomal protein L36a like)
- CRELD2 (CRELD disulfide isomerase 2)
